EMF-sumo1-9
Homo sapiens, Enrichr library LINCS L1000 Chem Pert Consensus Sigs

Set type: genes differentially expressed after treatment with a drug or compound
Resource: https://maayanlab.cloud/sigcom-lincs/#/Download

Up-regulated or higher (245):
AADAC, ABCE1, ADD3, AGTR1, ALB, ALDH1A1, ALDH3A2, ALOX5, ANKRD6, AQP3, ARHGDIB, ARMCX2, ATG3, AUTS2, AZGP1, BCL6, BEX1, BEX3, BTG3, CADPS2, CALML3, CAMP, CAPN3, CCDC86, CCN3,
CD19, CD40, CDC42, CDKN1B, CEACAM6, CEACAM8, CFH, CHI3L1, CISD1, CLC, CLCA2, CLEC2B, CLGN, CORO1A, COXFA4L2, CP, CPB1, CRABP2, CRISP3, CRK, CSAD, CSTA, CX3CL1, CXCL1, CXCL13,
CYB5A, CYB5R2, CYP4B1, CYP4F3, DCN, DCT, DDX10, DEFA4, DGLUCY, DLK1, DPYSL3, ECD, EGFL6, EHD3, EIF5A, ELP1, EMP2, ERBB2, ESR1, F5, FABP5, FBXL5, FDX1, FGF13, FHIT,
FMO2, FPGS, FRZB, FTO, FZD6, G3BP1, GABRP, GNL2, GOLGA8A, GPATCH8, GPM6B, GPNMB, GRHPR, GRIA2, GSTA1, GSTA4, GTPBP8, GYG1, HEATR1, HEBP1, HEBP2, HMG20B, HNRNPA0, HOMER2, HOXC6,
HSPG2, IKZF1, INSR, IVNS1ABP, KCNK12, KRT10, KRT13, KRT14, KRT15, KRT17, KRT5, LAMP5, LCN2, LEF1, LPAR6, LRRC17, LSM8, LTB, LTF, LUM, LY96, MAGEA3, MAGEA6, MAGI2, MARCKS,
MARCKSL1, MBD2, MCCC2, MGST2, MIA, MMP7, MMP9, MPZL2, MRPL12, MRPS30, MTUS1, NAA15, NDRG2, NDUFC1, NDUFS7, NEBL, NEFH, NETO2, NHP2, NID2, NOC3L, NOP16, NRN1, NSA2, NT5DC2,
OLFM4, PAN2, PAX5, PCLO, PDGFD, PEG3, PEMT, PGAP2, PHKA1, PIGP, PIP, PLAAT1, PLBD1, PNKP, PNN, PON3, POU2AF1, PPP1R13B, PRAME, PRG2, PTOV1, PTP4A3, PTS, QPCT, RAB40B,
RADX, RAPGEF5, RBM3, RETREG1, RGCC, RIPK4, RNASE3, ROPN1B, RPS4Y1, RRAGD, RTRAF, RXYLT1, S100A12, S100A8, S100A9, SCGB1A1, SCGB1D2, SCGB2A1, SCGB2A2, SCNN1A, SCPEP1, SDF2L1, SDR39U1, SELENOP, SEMA6A,
SERINC5, SERPINB5, SFRP1, SH3YL1, SIX1, SLC23A2, SLC25A13, SLC2A10, SLPI, SPARC, SPRR1B, SPRY2, SRPRB, STAR, STEAP1, SYT1, TACSTD2, TARDBP, TBC1D9, TBC1D9B, TBX3, TCL1A, TCN1, TFAP2C, TIMM13,
TIMM9, TMEM243, TMEM45A, TOP2A, TP63, TPD52, TRIM29, TSPYL5, TYRP1, UBE2G1, UBE2J1, UCP2, UGT2B28, USP13, VTCN1, WASHC3, WFDC2, ZDHHC11, ZNF587, ZNF750

Down-regulated or lower (247):
ABAT, ABCC3, ABCG2, ABL1, ACOT7, ACOT9, ACTB, ACTC1, ADA, ADAM28, ADAMTS5, ADARB1, ADCY7, ADH5, AGR2, AHCYL2, AHNAK2, AHR, AK1, AKR1C3, ALAS2, AMIGO2, ANPEP, AOC1, APLP2,
APOBEC3B, AQP1, AQP4, AREG, ARHGEF18, ARL4A, ATF3, ATP1B1, ATP2B1, AXIN1, AXL, B4GALT5, BAD, BAG2, BRINP3, BSG, CA12, CA2, CA4, CAMK2N1, CAP2, CD4, CDH17, CETN2, CHAC1,
CIB1, CKB, CPM, CSRP1, CST3, CTSC, CTSW, DAB2, DAZAP2, DES, DKK1, DMTN, DUSP3, DUSP5, DUSP6, ECI2, EDN3, EEF1A2, ELL2, EMC3, ENC1, EPB42, F13A1, F3, FABP1,
FADS1, FAXDC2, FCGBP, FERMT1, FHL1, FLNC, FOXF1, FTL, GABARAPL1, GADD45B, GAP43, GCG, GDE1, GDF15, GFAP, GLIPR1, GNLY, GPA33, GPER1, GPR183, GPRC5A, GPX3, GRIA1, GSTP1, GUCA2A,
HBD, HEPH, HIPK1, HMGCS1, HMOX1, HPGDS, HSPB8, ID1, IFI27, IFIT2, IFIT3, IFITM1, IL17RB, IL18, IL2RG, IL32, IL6, ILK, IQCE, ISG15, JPT1, KAT2B, KLF10, KLF6, KRT20,
KRT8, LGALS1, LGALS4, LITAF, LPL, MAOA, MAOB, MAP4K4, MCOLN1, MGLL, MICB, MLC1, MMD, MMP19, MN1, MPP1, MRC2, MS4A12, MT1M, MTMR11, MXI1, NACC2, NCAN, NOTCH1, NOTCH2,
NOTCH2NLA, NPR3, NQO1, NUP85, OASL, ODC1, PAEP, PCK1, PCLAF, PGC, PIM1, PIP5K1B, PKM, PLA2G2A, PLCB3, PLEK2, PLOD2, PLPPR4, PLXNA2, PNMA1, PNP, POSTN, PPP1CA, PPP2R5E, PRKCA,
QKI, RALB, RAMP1, RBP4, RHOC, RHOF, RIOK3, RNF19B, RRAS, RSAD2, RTN3, RXRA, SALL1, SAMSN1, SATB2, SCD, SCRG1, SEC16A, SERPING1, SLC1A1, SLC20A1, SLC22A4, SLC24A3, SLC26A3, SLC30A1,
SLC39A4, SLC39A8, SLC44A4, SLC4A1, SLC4A4, SLC7A11, SLN, SNX10, SORBS1, SOWAHC, SQLE, SRC, SST, STK26, STXBP2, TACC1, TCAF1, TENT5A, TFPI, TFRC, THBS1, TMBIM1, TMEM100, TMEM164, TMOD1,
TNFAIP1, TNFSF10, TNFSF9, TNNT1, TP53I3, TPP1, TSC22D1, TSPAN7, TST, TUBB2A, TYROBP, UGCG, VAMP8, VDAC1, VSIG4, XK, YWHAH, ZBTB18, ZEB1, ZFP36, ZG16, ZNF185
